Gene set: CPC013 HCC515 6H-BRD-K09854848-10.0
Species: Homo sapiens
Database: Enrichr library LINCS L1000 Chem Pert
Set type: genes differentially expressed after treatment with a drug or compound
Resource: https://clue.io/

Up-regulated or higher (58):
- C11orf71 (chromosome 11 open reading frame 71)
- NCR3 (natural cytotoxicity triggering receptor 3)
- NREP (neuronal regeneration related protein)
- SYNGR3 (synaptogyrin 3)
- CD84 (CD84 molecule)
- CD44 (CD44 molecule (IN blood group))
- DMWD (DM1 locus, WD repeat containing)
- ZNF586 (zinc finger protein 586)
- HSPH1 (heat shock protein family H (Hsp110) member 1)
- UTP25 (UTP25 small subunit processome component)
- HSP90B1 (heat shock protein 90 beta family member 1)
- FOXC2 (forkhead box C2)
- FNBP1 (formin binding protein 1)
- DPYD (dihydropyrimidine dehydrogenase)
- EML3 (EMAP like 3)
- UTP14A (UTP14A small subunit processome component)
- ZNF10 (zinc finger protein 10)
- PTK2B (protein tyrosine kinase 2 beta)
- SLC35A1 (solute carrier family 35 member A1)
- PHGDH (phosphoglycerate dehydrogenase)
- ALDOB (aldolase, fructose-bisphosphate B)
- EPOR (erythropoietin receptor)
- MAP2K2 (mitogen-activated protein kinase kinase 2)
- CD93 (CD93 molecule)
- DICER1 (dicer 1, ribonuclease III)
- SH3BP5 (SH3 domain binding protein 5)
- ODR4 (odr-4 GPCR localization factor homolog)
- HNF4G (hepatocyte nuclear factor 4 gamma)
- C5 (complement C5)
- TMCO1 (transmembrane and coiled-coil domains 1)
- POLD4 (DNA polymerase delta 4, accessory subunit)
- ANXA2P1 (annexin A2 pseudogene 1)
- ELAC2 (elaC ribonuclease Z 2)
- EP300 (EP300 lysine acetyltransferase)
- P4HA2 (prolyl 4-hydroxylase subunit alpha 2)
- MELK (maternal embryonic leucine zipper kinase)
- ATN1 (atrophin 1)
- NRG1 (neuregulin 1)
- NPM1 (nucleophosmin 1)
- HERC6 (HECT and RLD domain containing E3 ubiquitin protein ligase family member 6)
- MAPKAPK5-AS1 (MAPKAPK5 antisense RNA 1)
- CBL (Cbl proto-oncogene)
- MTMR7 (myotubularin related protein 7)
- PRCP (prolylcarboxypeptidase)
- AKAP8L (A-kinase anchoring protein 8 like)
- NBR1 (NBR1 autophagy cargo receptor)
- DAP (death associated protein)
- MEIS3P1 (Meis homeobox 3 pseudogene 1)
- RER1 (retention in endoplasmic reticulum sorting receptor 1)
- ISOC1 (isochorismatase domain containing 1)
- BSPRY (B-box and SPRY domain containing)
- ANKRD36BP2 (ankyrin repeat domain 36B pseudogene 2)
- IGHM (immunoglobulin heavy constant mu)
- CENPC (centromere protein C)
- CALM3 (calmodulin 3)
- APAF1 (apoptotic peptidase activating factor 1)
- ATP5MG (ATP synthase membrane subunit g)
- MT1G (metallothionein 1G)

Down-regulated or lower (53):
DCAF8, NRF1, AQP1, DHX38, ARID4B, GPAA1, AMACR, ANAPC5, DCPS, EMC7, MFSD1, AKR1C1, SPAG7, ALMS1, BHLHE40, SYNE2, CCDC33, GNL2, IPO9, DPM3, KCTD14, GPX1, COCH, DCP1A, RASGRF1,
ITFG2, ALX3, NRSN2, CHRNG, ARID5B, BBS10, PHKB, FMO2, AAK1, BEX4, BMP3, MIF, ASAP2, CLDN7, CARMIL1, NRTN, CCDC40, HPCAL4, BLOC1S1, SMNDC1, GPC4, OGFRL1, HESX1, FKBP1A, DLEC1,
SRCAP, FFAR2, PDE4DIP
